# BRD-A20697603_598226_SKB_24.0_h_10.0_um

Organism: Homo sapiens
Source: Harmonizome dataset LINCS L1000 CMAP Signatures of Differentially Expressed Genes for Small Molecules
Set type: small molecule perturbation
Association: gene-small molecule associations by differential expression of gene following small molecule perturbation
Measurement: gene expression by L1000 assay

Increased expression (88):
- NOSIP (nitric oxide synthase interacting protein)
- GLA (galactosidase alpha)
- NXF1 (nuclear RNA export factor 1)
- DDIT3 (DNA damage inducible transcript 3)
- DRC9 (dynein regulatory complex subunit 9)
- PGRMC1 (progesterone receptor membrane component 1)
- CBR3 (carbonyl reductase 3)
- MSX1 (msh homeobox 1)
- ZC3HAV1 (zinc finger CCCH-type containing, antiviral 1)
- HSPA6 (heat shock protein family A (Hsp70) member 6)
- RAE1 (ribonucleic acid export 1)
- DNAJB1 (DnaJ heat shock protein family (Hsp40) member B1)
- RRP12 (ribosomal RNA processing 12 homolog)
- ATP1B1 (ATPase Na+/K+ transporting subunit beta 1)
- LEF1 (lymphoid enhancer binding factor 1)
- TCP1 (t-complex 1)
- SIX2 (SIX homeobox 2)
- BEX1 (brain expressed X-linked 1)
- TMCO1 (transmembrane and coiled-coil domains 1)
- HSPD1 (heat shock protein family D (Hsp60) member 1)
- HSP90AA1 (heat shock protein 90 alpha family class A member 1)
- BCAS2 (BCAS2 pre-mRNA processing factor)
- MECOM (MDS1 and EVI1 complex locus)
- SEC24A (SEC24 homolog A, COPII component)
- DNAJA1 (DnaJ heat shock protein family (Hsp40) member A1)
- LYPD1 (LY6/PLAUR domain containing 1)
- USP47 (ubiquitin specific peptidase 47)
- PNP (purine nucleoside phosphorylase)
- HSPH1 (heat shock protein family H (Hsp110) member 1)
- SOWAHC (sosondowah ankyrin repeat domain family member C)
- HMOX1 (heme oxygenase 1)
- 1060P11.3
- SLC1A3 (solute carrier family 1 member 3)
- RNMT (RNA guanine-7 methyltransferase)
- RUNX3 (RUNX family transcription factor 3)
- ZNF394 (zinc finger protein 394)
- CLU (clusterin)
- BAG3 (BAG cochaperone 3)
- PSMD2 (proteasome 26S subunit ubiquitin receptor, non-ATPase 2)
- ABCF3 (ATP binding cassette subfamily F member 3)
- RSRC2 (arginine and serine rich coiled-coil 2)
- BRAP (BRCA1 associated protein)
- UFD1 (ubiquitin recognition factor in ER associated degradation 1)
- STIP1 (stress induced phosphoprotein 1)
- TUBB2A (tubulin beta 2A class IIa)
- ATP6V0B (ATPase H+ transporting V0 subunit b)
- SLC5A3 (solute carrier family 5 member 3)
- AQP3 (aquaporin 3 (Gill blood group))
- PPIF (peptidylprolyl isomerase F)
- SEPTIN6 (septin 6)
- MRPL18 (mitochondrial ribosomal protein L18)
- HP (haptoglobin)
- CACYBP (calcyclin binding protein)
- RAD9A (RAD9 checkpoint clamp component A)
- DDX39A (DExD-box helicase 39A)
- BMP2 (bone morphogenetic protein 2)
- TXNL4B (thioredoxin like 4B)
- GAREM1 (GRB2 associated regulator of MAPK1 subtype 1)
- GCH1 (GTP cyclohydrolase 1)
- CKS2 (CDC28 protein kinase regulatory subunit 2)
- CYB5R1 (cytochrome b5 reductase 1)
- DNTTIP2 (deoxynucleotidyltransferase terminal interacting protein 2)
- IL6R (interleukin 6 receptor)
- GABPB1 (GA binding protein transcription factor subunit beta 1)
- KDM2A (lysine demethylase 2A)
- HSPE1 (heat shock protein family E (Hsp10) member 1)
- TNPO1 (transportin 1)
- PSMA1 (proteasome 20S subunit alpha 1)
- JMJD6 (jumonji domain containing 6, arginine demethylase and lysine hydroxylase)
- TUBA4A (tubulin alpha 4a)
- CHORDC1 (cysteine and histidine rich domain containing 1)
- HSPA8 (heat shock protein family A (Hsp70) member 8)
- FOSL1 (FOS like 1, AP-1 transcription factor subunit)
- ATG101 (autophagy related 101)
- TEX10 (testis expressed 10)
- ODC1 (ornithine decarboxylase 1)
- TXNL1 (thioredoxin like 1)
- AHSA1 (activator of HSP90 ATPase activity 1)
- DHRS2 (dehydrogenase/reductase 2)
- CRABP1 (cellular retinoic acid binding protein 1)
- HSPA4L (heat shock protein family A (Hsp70) member 4 like)
- IGHMBP2 (immunoglobulin mu DNA binding protein 2)
- IER3 (immediate early response 3)
- RRAGC (Ras related GTP binding C)
- EAPP (E2F associated phosphoprotein)
- ATF3 (activating transcription factor 3)
- HSP90AB1 (heat shock protein 90 alpha family class B member 1)
- SNX11 (sorting nexin 11)

Decreased expression (236):
A2M, ACTA1, ACTC1, ADAM10, ADARB1, ADCY1, ADH1B, AGRN, AKR1B1, AKR7A2, AKT1, AMOTL2, ANKRD10, ANXA3, ANXA4, ANXA6, APOLD1, AREG, ASPH, C3, CADPS2, CALD1, CAMK2N1, CASQ2, CAV1,
CAV2, CAVIN2, CCDC85B, CCN1, CCND1, CDC20, CDC25B, CDC42EP3, CDKN2A, CEACAM5, CEACAM6, CELF2, CHMP4A, CKM, CLIC4, CMC4, COL15A1, COL18A1, COL1A2, COL4A3, COL5A2, COX7A1, CPNE1, CSTA, CTSC,
CXCL12, CYP2B7P, DAG1, DBI, DCN, DDIT4, DECR1, DES, DKK3, DLK1, EFEMP1, EHBP1, EHD2, ENO3, ERBB2, ERBB3, ETFB, EVL, FARP1, FBN1, FHL1, FRY, GAA, GALNT7, GAMT,
GDF15, GPR37, GPX1, GPX3, GRIA2, GSN, GSTM3, H1-10, HACD1, HDGFL3, HEG1, HMGB3, HMGN4, HOPX, HPRT1, HSPB2, HSPB3, HSPG2, ICMT, IDH2, IFITM1, IFITM2, IFITM3, IGFBP2, IGFBP3,
IGFBP4, IGFBP5, IGFBP7, IL32, INPP4B, ITGA4, ITGB5, ITGBL1, KANK2, KLHDC2, KLHL41, KRCC1, LAMB1, LAMC1, LDOC1, LGALS3BP, LIMCH1, LMCD1, LMO3, LTBP2, LUM, LY6E, MACF1, MAN1C1, MARCKSL1,
MB, MEF2C, MET, MGLL, MGP, MTSS1, MXRA5, MXRA7, MYH11, MYH3, MYH8, MYL1, MYL9, MYLK, MYOF, MYOZ2, NAV2, NDUFA3, NDUFAF3, NEB, NES, NETO2, NID2, NNMT, NQO1,
NREP, NT5E, OGFOD3, OLFM4, OPN3, PDGFC, PDLIM3, PLAGL1, PLAT, PLS3, PLSCR4, PLXND1, POLR2L, PON2, PPP1R3C, PRELP, PREPL, PRKAR1A, PRSS23, PSMB9, PTGDS, PTGIS, PTX3, PYCARD, PYGB,
PYGL, RAB31, RARRES1, RBPMS, RHOBTB3, RIN2, RRM2, RTL8C, RYR1, S100A13, S100A4, SCAND1, SEPTIN11, SFRP1, SH3BGRL, SLC35E2B, SLC38A10, SPARC, SPRY1, SPTBN1, STAT1, STMN1, STS, SUCLG2, SULF1,
SVIL, TBC1D9B, TCEAL4, TCN1, TGFB1I1, TGFBR2, TGM2, THBS1, THBS2, TIA1, TMEM230, TMEM45A, TMEM47, TNNC1, TNNC2, TNNI1, TNNI2, TNNT1, TNS3, TP53I3, TPM1, TPM2, TRAM2, TRIM22, TSC22D3,
TSPAN12, TSPAN4, TST, TTN, UGP2, USP13, VCAN, WDR13, WWTR1, ZFP36L1, ZNF185
